Organism: Homo sapiens
Source: Enrichr library LINCS L1000 Chem Pert
Set type: genes differentially expressed after treatment with a drug or compound
Resource: https://clue.io/

Up-regulated or higher (77):
- AMACR (alpha-methylacyl-CoA racemase)
- APEH (acylaminoacyl-peptide hydrolase)
- GM2A (ganglioside GM2 activator)
- ANKRA2 (ankyrin repeat family A member 2)
- TCERG1 (transcription elongation regulator 1)
- DMWD (DM1 locus, WD repeat containing)
- UTP14A (UTP14A small subunit processome component)
- SMC1A (structural maintenance of chromosomes 1A)
- ALG8 (ALG8 alpha-1,3-glucosyltransferase)
- P4HA2 (prolyl 4-hydroxylase subunit alpha 2)
- IGFBP2 (insulin like growth factor binding protein 2)
- BTF3P11 (basic transcription factor 3 pseudogene 11)
- ARHGAP35 (Rho GTPase activating protein 35)
- H4C4 (H4 clustered histone 4)
- HTATSF1 (HIV-1 Tat specific factor 1)
- ABCA6 (ATP binding cassette subfamily A member 6)
- KHDRBS3 (KH RNA binding domain containing, signal transduction associated 3)
- DOCK9 (dedicator of cytokinesis 9)
- FRMPD1 (FERM and PDZ domain containing 1)
- APBA1 (amyloid beta precursor protein binding family A member 1)
- ADCY2 (adenylate cyclase 2)
- EFCAB11 (EF-hand calcium binding domain 11)
- PGRMC1 (progesterone receptor membrane component 1)
- NALF2 (NALCN channel auxiliary factor 2)
- AASS (aminoadipate-semialdehyde synthase)
- AP2S1 (adaptor related protein complex 2 subunit sigma 1)
- KIF5C (kinesin family member 5C)
- ALDH3A2 (aldehyde dehydrogenase 3 family member A2)
- EPOR (erythropoietin receptor)
- ARHGEF3 (Rho guanine nucleotide exchange factor 3)
- CCR9 (C-C motif chemokine receptor 9)
- IGFBP1 (insulin like growth factor binding protein 1)
- HLF (HLF transcription factor, PAR bZIP family member)
- CERS4 (ceramide synthase 4)
- UBE2C (ubiquitin conjugating enzyme E2 C)
- GAPDH (glyceraldehyde-3-phosphate dehydrogenase)
- CAT (catalase)
- KAT7 (lysine acetyltransferase 7)
- MAIP1 (matrix AAA peptidase interacting protein 1)
- ARID4A (AT-rich interaction domain 4A)
- CYP3A43 (cytochrome P450 family 3 subfamily A member 43)
- HDC (histidine decarboxylase)
- JPT2 (Jupiter microtubule associated homolog 2)
- CLDN15 (claudin 15)
- ALG12 (ALG12 alpha-1,6-mannosyltransferase)
- CCDC144A (coiled-coil domain containing 144A)
- DR1 (down-regulator of transcription 1)
- DNAJC9 (DnaJ heat shock protein family (Hsp40) member C9)
- HEMK1 (HemK methyltransferase 1, mitochondrial release factors N(5)-glutamine)
- CYLD (CYLD lysine 63 deubiquitinase)
- CCL25 (C-C motif chemokine ligand 25)
- ADAM20 (ADAM metallopeptidase domain 20)
- UBQLN2 (ubiquilin 2)
- EDA (ectodysplasin A)
- ZNF821 (zinc finger protein 821)
- ARMC9 (armadillo repeat containing 9)
- AUP1 (AUP1 lipid droplet regulating VLDL assembly factor)
- ZNF83 (zinc finger protein 83)
- MTERF3 (mitochondrial transcription termination factor 3)
- ASRGL1 (asparaginase and isoaspartyl peptidase 1)
- XK (X-linked Kx blood group antigen, Kell and VPS13A binding protein)
- RPIA (ribose 5-phosphate isomerase A)
- ASAP2 (ArfGAP with SH3 domain, ankyrin repeat and PH domain 2)
- AKR1C1 (aldo-keto reductase family 1 member C1)
- PTK2B (protein tyrosine kinase 2 beta)
- SPAG1 (sperm associated antigen 1)
- NRG1 (neuregulin 1)
- ADD3 (adducin 3)
- SMNDC1 (survival motor neuron domain containing 1)
- RAD9A (RAD9 checkpoint clamp component A)
- EPAS1 (endothelial PAS domain protein 1)
- SYK (spleen associated tyrosine kinase)
- AQP1 (aquaporin 1 (Colton blood group))
- PRY (PTPN13 like Y-linked)
- PDIA6 (protein disulfide isomerase family A member 6)
- CYP51A1 (cytochrome P450 family 51 subfamily A member 1)
- SLC27A3 (solute carrier family 27 member 3)

Down-regulated or lower (35):
- ACAA2 (acetyl-CoA acyltransferase 2)
- ADAM17 (ADAM metallopeptidase domain 17)
- ADGRE5 (adhesion G protein-coupled receptor E5)
- ALDH3B1 (aldehyde dehydrogenase 3 family member B1)
- APOA1 (apolipoprotein A1)
- BCLAF1 (BCL2 associated transcription factor 1)
- BLMH (bleomycin hydrolase)
- CHRNA4 (cholinergic receptor nicotinic alpha 4 subunit)
- CNOT6 (CCR4-NOT transcription complex subunit 6)
- COPZ1 (coat protein complex I subunit zeta 1)
- CPNE6 (copine 6)
- CPOX (coproporphyrinogen oxidase)
- CPSF7 (cleavage and polyadenylation specific factor 7)
- CRB1 (crumbs cell polarity complex component 1)
- DFFB (DNA fragmentation factor subunit beta)
- EBP (EBP cholestenol delta-isomerase)
- FAM53B (family with sequence similarity 53 member B)
- FUT9 (fucosyltransferase 9)
- G6PC2 (glucose-6-phosphatase catalytic subunit 2)
- HCN2 (hyperpolarization activated cyclic nucleotide gated potassium and sodium channel 2)
- HLA-DRB6 (major histocompatibility complex, class II, DR beta 6 (pseudogene))
- IFNA14 (interferon alpha 14)
- IL12A (interleukin 12A)
- KCNJ12 (potassium inwardly rectifying channel subfamily J member 12)
- NOX1 (NADPH oxidase 1)
- PDE4DIP (phosphodiesterase 4D interacting protein)
- PIGB (phosphatidylinositol glycan anchor biosynthesis class B)
- POU3F3 (POU class 3 homeobox 3)
- PPP2R5A (protein phosphatase 2 regulatory subunit B'alpha)
- PRKACA (protein kinase cAMP-activated catalytic subunit alpha)
- RADX (RPA1 related single stranded DNA binding protein, X-linked)
- SPATA6 (spermatogenesis associated 6)
- SYNRG (synergin gamma)
- ZNF473 (zinc finger protein 473)
- ZNF783 (zinc finger protein 783)

Gene set: CPC007 A375 24H-kuc103428n-10.0
